Gene set: WZ-3146
Species: Homo sapiens
Database: Enrichr library LINCS L1000 Chem Pert Consensus Sigs
Set type: genes differentially expressed after treatment with a drug or compound
Resource: https://maayanlab.cloud/sigcom-lincs/#/Download

Up-regulated or higher (238):
HMG20B, CLN3, SLC1A4, CDC25B, RETREG2, SC5D, HMGCS1, TSC22D3, GM2A, CCDC28A, PIP, CLEC2B, TMT1A, GNPDA1, GPR137B, GOLPH3L, CUTA, SCD, GLUL, HMOX1, LPIN1, ADH5, ORAI3, TBC1D17, FDPS,
AMMECR1, ATP6V1H, ITPKB, RRAGC, CYP1B1, CCNG1, PDZK1IP1, ZFYVE26, CBR3, HMGN5, MGLL, ERG28, CDK19, FADS1, PNMA1, SH3BGRL, GPNMB, DHCR7, SLC7A8, CHPT1, TOB1, LYN, TSKU, CYP51A1, BTG1,
ENO2, AKR1B10, TECR, INSIG1, DGLUCY, CELSR2, IPO13, FGG, DNAJC12, TMEM140, SCGB1D2, MSMO1, MMP7, DHCR24, GPI, TKT, F8, SULT1A1, FAM117A, FXYD3, PIR, AVL9, CX3CR1, CX3CL1, VAT1,
EIF4B, NCOA2, CCN3, CEACAM5, IDI1, SNCA, AKR1C2, FGF13, EPHX1, TSC22D1, CFB, NPY1R, TRIM29, ALDOC, ASAH1, SSX2IP, ASXL2, GPX4, RAB29, FAXDC2, KCNN4, MKRN1, PCYOX1, APOD, MXI1,
RRAGD, ABHD4, TP63, KRT14, PLPP3, KLHL24, QPRT, IFITM1, LDLR, NUPR1, FDFT1, PNRC1, MYLIP, IFI16, NQO1, HMGCR, LY6E, LTF, FADS2, GRN, IDH1, CTSA, CLIP3, AQP1, NRN1,
GAS1, CRYAB, ELOVL6, CPS1, AMACR, MSRB1, OPN3, IFIT3, KYNU, SLCO4C1, MTMR11, ATP6V1C1, MAFB, ERBB3, GBE1, HSD17B11, FOXO4, AHNAK2, NSDHL, SLC25A1, PDCD4, NTRK2, PRSS21, CLCN3, BLVRB,
AKR1C3, RNMT, IRF2, LMBRD1, RMND5A, VGLL4, SLC67A1, PLCB1, RBM47, EMX2, SELENOP, HBP1, ALDH6A1, TNFSF10, NEU1, SLC6A8, YPEL5, CDKN1B, AK4, S100P, BHLHE41, KLK11, FGB, KDM3A, PCP4,
CSTB, SDCBP, TAPBP, PROM1, ACAT2, PRUNE2, NAGPA, DMXL2, RAB5B, AMDHD2, SLC1A1, CCNG2, RNF187, IRS2, FCGBP, STXBP1, SLC16A6, SRD5A1, RAP2A, TPP1, IGBP1, PSAP, MAGED1, SPP1, GPRC5B,
SKAP2, MARF1, SCGB2A2, WDTC1, AKR1C1, ZBTB18, EBP, SQSTM1, WBP2, KEAP1, CIAO3, DSTYK, CXCL12, SLC17A5, PRAME, IFIT1, TFF1, OXR1, CLCA2, SQLE, LSS, RASA4, TF, NCK2, RNASET2,
ACSL3, BACE2, IFIH1, NPL, WFDC1, SCPEP1, MUC5B, S100A8, PADI2, TFPI, SLC44A4, BNIP3L, SREBF1

Down-regulated or lower (245):
ABCE1, ADAM19, ADCY7, ADGRF5, ADSL, AEBP1, AK1, ALDH1A3, AMIGO2, ANOS1, ANXA3, APBB2, ARHGAP29, ARHGDIB, ARPC5L, ASNS, ASPN, AUTS2, AXL, BACH2, BAG2, BCAT1, BID, BMP2, BOP1,
BTG3, BYSL, CADM1, CCDC86, CCL2, CCN1, CCN2, CCND2, CCT2, CDC20, CDC25A, CDC42, CDC6, CDK6, CHAC1, CHORDC1, CNN3, COL10A1, COL3A1, COL4A1, COL5A1, COL5A2, COMP, COTL1, CST6,
CTPS1, CXCL8, CYB5A, CYP4B1, DCN, DDX21, DLC1, DUSP1, EDNRA, EEF1E1, EFEMP1, EGR2, EIF6, ELK3, EMP1, ENC1, EPHA2, ETS2, F2RL1, F3, FABP5, FERMT2, FHL2, FILIP1L, FKBP11,
FLRT3, FOSL1, FOXF1, FRMD4B, G0S2, GADD45B, GALE, GALNT1, GALNT3, GATA6, GBP1, GINS2, GLIPR1, GLS, GNG10, GPR171, GPRC5A, GRIA2, GRPEL1, GTF2A2, GTPBP4, GZMA, GZMB, HBEGF, HLA-DQA1,
HNRNPAB, HOPX, ICAM1, ID1, ID3, IDH3A, IER3, IGFBP3, IL11, IL6, INHBA, ITPR3, JUN, KLF10, KRT18, KRT7, KRT8, LAMB1, LIF, LIMA1, LMCD1, LOXL2, LRRC17, LRRN3, MALL,
MCL1, ME2, MICAL2, MMP11, MMP9, MRTO4, MT1E, MT1F, MT1G, MT1H, MT1HL1, MT1M, MXRA7, MYC, MYCBP, MYO10, MYO1B, NDUFB2, NEDD9, NETO2, NOLC1, NOP16, NPY, NR4A1, NR4A2,
NXN, NXT1, ODC1, OLFML2A, P3H2, PDGFRA, PDSS1, PDZD2, PGC, PHLDA1, PHLDA2, PLAT, PLAU, PLK2, PLS3, PLXNA2, PMEPA1, PNO1, PON3, POSTN, PSAT1, PTK7, PUS7, PWP2, PXDC1,
PXDN, PYCR1, QSOX1, RANBP1, RAP1GDS1, RBP1, RCAN1, RFTN1, RGCC, RGS13, RGS4, RIOX2, RND3, RPL10, RSU1, RUVBL1, S100A10, S100A2, SAMD4A, SDC2, SDC4, SEMA3A, SERPINE1, SERPING1, SFN,
SFRP4, SFTPD, SIK1, SMAD3, SMURF2, SNRPA1, SNRPB, SPATS2L, SRM, SRP72, SRPX2, SRSF7, STC1, STXBP6, TACSTD2, TAGLN, TASOR2, TCF21, TGFB2, TGFBI, THBD, THBS1, TIAM1, TIMM8B, TIMP3,
TM4SF1, TNFAIP3, TNFRSF12A, TNFRSF21, TNNC1, TOX, TPM1, TPM2, TPM4, TSPAN13, TUBB6, TUFT1, UAP1, UBE2N, WDR1, WIF1, YRDC, ZEB1, ZNF586, ZSCAN18
